# CRP

Organism: Homo sapiens
Source: Harmonizome dataset LINCS L1000 CMAP CRISPR Knockout Consensus Signatures
Set type: gene perturbation
Association: gene-gene associations by differential expression of gene A following perturbation of gene B
Measurement: gene expression by L1000 assay

C-reactive protein, pentraxin-related. The protein encoded by this gene belongs to the pentaxin family. It is involved in several host defense related functions based on its ability to recognize foreign pathogens and damaged cells of the host and to initiate their elimination by interacting with humoral and cellular effector systems in the blood. Consequently, the level of this protein in plasma increases greatly during acute phase response to tissue injury, infection, or other inflammatory stimuli. [provided by RefSeq, Sep 2009] (NCBI Entrez Gene Database, 1401)

Increased expression (250):
IFI27, IFI6, ISG15, HERPUD1, IFI44L, S100A10, MX1, ATP6V1D, DKK1, PLAAT3, IFIT1, MSX1, FKBP11, XAF1, MX2, FSTL1, HSPB8, HOPX, SPATS2L, TXN, HPGD, GJA1, AGT, MBOAT7, OAS1,
COL15A1, IFIT3, IGF2BP3, PLS3, IFI44, PCSK5, GLA, IRF7, OAS3, TNFRSF10B, ELOVL5, P2RY14, CD55, PDLIM1, DPP4, PGGHG, OASL, OAS2, USP18, NRCAM, SPON2, KRT14, TUBB2A, DSP, MIR22HG,
LSM5, FNDC3B, TJP2, PNISR, TARS1, EZR, KRT18, MMP11, RSAD2, HERC6, SFTPB, OGT, DUSP5, ADAMTS5, SPINK1, CDK5RAP3, UPP1, PTCH1, MET, ZBTB35, SH3BP4, NEDD9, RIGI, PFKP, TRIM22,
ACSL5, MKNK1, LGALS3, TBX3, NOTCH2NLA, CAPN3, RBM47, ZC3HAV1, ABCG1, SPRR2B, PLA2G2A, NEAT1, IFI35, PODXL, COL5A2, AMDHD2, MYBPC1, BST2, SERPINB2, HSPB1, RELB, BIN1, PLOD2, DIO2, MYOF,
RTN2, CHMP5, SCD5, APOD, CASP7, MAN2A1, SAMD9, BHLHE40, GAB2, SSX1, DNAJB9, IRF9, REG1A, RHOA, IFITM1, ISG20, SULT1C2, POLR1D, REG3A, RIN2, AKAP8, GNLY, FILIP1L, DUSP14, PSMB9,
P4HTM, AKR1C3, TAX1BP1, EMP1, TNFAIP2, CLDND1, GLRX, KCTD14, BAG2, GPX2, SFN, CASP2, AKR1B10, TDRD7, ADM, DDX60, TBCA, HMBOX1, SPRED2, LGR5, RAMP1, CALCOCO2, SPP1, PERP, CAPN2,
MED13, PELO, CCNG2, TBL1X, ABCA1, ANXA5, MLLT11, KLF13, CTH, ENTREP1, ID2, ZNF281, DHRS2, NCOA2, GOLGB1, ANXA2P2, CDK7, TIPARP, STAT1, SLC2A6, POSTN, NKG7, CEACAM1, IGHMBP2, GCNT3,
CCNL2, HSPA1A, PRF1, PPIC, SERPINH1, IGF2R, TSKU, HBP1, TNFSF10, HSPA6, TAP1, ZFC3H1, SPAG9, CREB3L2, SLC16A1, CLDN15, LAMA2, HLA-B, CXCL8, UVRAG, EGR1, GSDMB, PIK3C2A, JMJD1C, RBPMS,
IFIT2, PHF11, SOX4, CBX1, DAAM1, MT1E, ACADVL, PMP22, PSMB8, RALB, PHLDA2, PLCB1, GPR88, CTSL, N4BP2L2, PI3, NPC1, VEGFA, BATF3, NAV2, AMOTL2, CDKN2A, KLF6, KRT1, PNN,
B2M, ITGA6, TPST2, SPRY1, DMTF1, PARP12, UBE2L6, ATP6V1E1, REXO2, PICALM, IL32, ITGA7, SETD5, HOXB7, TPD52, FADS3, KRT17, PMAIP1, ANXA2, TMPRSS11E, ADAM10, MCM2, TGM1, ARHGEF12, PRSS23

Decreased expression (250):
SSBP2, CXCL12, MMP9, BHLHE41, SLC39A8, NPTX2, WDR7, CLC, DEFA4, CDCA4, TSPYL5, COG7, S100A8, LGALS13, CYP1B1, PADI2, DLK1, PNMA8A, RXYLT1, LYZ, IL7R, CD40, IGLL1, CEACAM8, MEF2C,
C7, CSTA, LTF, NTRK2, MYBL2, GAS1, IRX5, BPI, POLR2I, ELANE, PRKAR2B, MS4A3, CRISP3, PBX1, IFRD2, MLF1, EREG, CAMP, DHCR24, GALNT14, MSMO1, CD52, THBS1, A2M, COPS7A,
CHI3L1, FAM171A1, ACAT2, SORL1, MPO, CLGN, CLDN10, S100P, NELL2, PRG2, PLEKHF2, RPA2, STEAP3, ITGA4, FGFR3, TGFA, BIRC5, SLC5A6, CPE, NPY1R, MMP8, KCTD12, SOX11, ADD3, ITGAE,
TFAP2C, GNPTAB, LAMP3, EHF, CLEC11A, S100A9, PRKACB, STMN2, BEX1, SLC44A4, GSTM3, ACP5, AUTS2, CCNA1, ARMCX2, CDK14, C5AR1, IMPACT, FOXM1, GCA, GFRA1, PECR, LDOC1, DCLK1, ZBED8,
PAFAH1B3, MNDA, NEBL, TMEM47, AGBL5, IRAK3, KHDRBS3, FCER1A, ZNF274, CCNE2, IFT74, GPR183, NLGN4X, FABP7, ITGB3, HBB, VANGL1, PRKD3, PROM1, HTRA1, MACIR, CCL19, NVL, TRMT5, PCSK1N,
HHEX, TP53, KCNK3, FCN1, DNAJC12, PCSK1, CPVL, LY75, AOX1, SAXO6, QPCT, H1-0, PCLO, SELL, MAP7, TTC27, EIF4EBP1, RRM2, CYBB, DHCR7, RAD54B, TLR5, RTN1, SLC35E3, HMGCS2,
CLU, TBC1D9, LBR, ZNF331, ERLIN2, AZU1, TUBA1A, SAMSN1, SRPX, PLPBP, DSCC1, RLIG1, SV2A, CAD, SUSD4, MYL9, KIF15, ETS2, CDCA3, FAM13A, ALCAM, SLC1A1, SFRP1, ADH1C, ATXN7L3B,
CBX5, ASCL1, PGAP4, EPHX1, H1-10, PLA2G4A, CR2, CAND1, AZIN1, BEX4, SCNN1B, HIRIP3, ENPP1, PRTN3, TNFSF13B, ITGA8, LTA4H, ADAT1, NBEA, SELENBP1, PLAAT1, DIPK1A, UBR7, PDE8B, BCL11A,
TBC1D8B, PF4, SLC12A1, MS4A12, NR1D2, ETFB, RPIA, TRIP13, ADAMDEC1, RNF144A, IARS2, CHIT1, ISYNA1, PTDSS1, CRABP1, THEMIS2, CPB1, BANK1, CADPS2, SCG5, SMC1A, CTSK, SORBS2, DCK, LDB2,
GAL, CIRBP, GPC4, PPBP, MSLN, CACNA2D2, NEK2, SCGB2A1, CCNF, MYH10, MAP9, CRYM, LINC00623, NUCKS1, DDB2, ACOX2, BAMBI, ALDH5A1, OLFM1, UGT2B28, CTBP1, USP1, CMTM6, GCHFR, PITX1

Link: https://ncbi.nlm.nih.gov/gene/1401
